Set: Abiraterone acetate_SNU-423
Species: Homo sapiens
Database: Harmonizome dataset Tahoe Therapeutics Tahoe 100M Perturbation Atlas
Description: Abiraterone acetate perturbation in SNU-423 cell line (Tahoe Therapeutics)
Set type: drug perturbation
Association: gene-drug perturbation associations by differential expression of gene following drug perturbation
Measurement: gene expression by RNA-seq

Increased expression (100):
- IGFBP3 (insulin like growth factor binding protein 3)
- COL6A3 (collagen type VI alpha 3 chain)
- FN1 (fibronectin 1)
- EEF2 (eukaryotic translation elongation factor 2)
- VCAN (versican)
- NDRG1 (N-myc downstream regulated 1)
- SOD2 (superoxide dismutase 2)
- FRMD4A (FERM domain containing 4A)
- KCNMA1 (potassium calcium-activated channel subfamily M alpha 1)
- GRIN2A (glutamate ionotropic receptor NMDA type subunit 2A)
- HSPA5 (heat shock protein family A (Hsp70) member 5)
- IQCJ-SCHIP1 (IQCJ-SCHIP1 readthrough)
- LOC112694756 (uncharaterized LOC112694756)
- VEGFA (vascular endothelial growth factor A)
- MYH9 (myosin heavy chain 9)
- IFIT2 (interferon induced protein with tetratricopeptide repeats 2)
- DDIT4 (DNA damage inducible transcript 4)
- ZMIZ1 (zinc finger MIZ-type containing 1)
- FLNA (filamin A)
- HSP90AB1 (heat shock protein 90 alpha family class B member 1)
- ANXA2 (annexin A2)
- CANX (calnexin)
- GLIS3 (GLIS family zinc finger 3)
- SERPINE1 (serpin family E member 1)
- RNF213 (ring finger protein 213)
- ERO1A (endoplasmic reticulum oxidoreductase 1 alpha)
- SCD (stearoyl-CoA desaturase)
- DIAPH2 (diaphanous related formin 2)
- TMSB4X (thymosin beta 4 X-linked)
- AGAP1 (ArfGAP with GTPase domain, ankyrin repeat and PH domain 1)
- CALR (calreticulin)
- ANKS1B (ankyrin repeat and sterile alpha motif domain containing 1B)
- JUN (Jun proto-oncogene, AP-1 transcription factor subunit)
- IER3 (immediate early response 3)
- SFRP1 (secreted frizzled related protein 1)
- PHF21A (PHD finger protein 21A)
- LDHA (lactate dehydrogenase A)
- EIF4H (eukaryotic translation initiation factor 4H)
- CDH13 (cadherin 13)
- MACF1 (microtubule actin crosslinking factor 1)
- ABCA1 (ATP binding cassette subfamily A member 1)
- PPP1R15A (protein phosphatase 1 regulatory subunit 15A)
- STC2 (stanniocalcin 2)
- FRMPD4 (FERM and PDZ domain containing 4)
- PGK1 (phosphoglycerate kinase 1)
- COL5A1 (collagen type V alpha 1 chain)
- FBXO32 (F-box protein 32)
- SLC2A1 (solute carrier family 2 member 1)
- RAI14 (retinoic acid induced 14)
- SQSTM1 (sequestosome 1)
- HLA-A (major histocompatibility complex, class I, A)
- CTSD (cathepsin D)
- THBS2 (thrombospondin 2)
- SPOCK1 (SPARC (osteonectin), cwcv and kazal like domains proteoglycan 1)
- ZFP36L1 (ZFP36 like 1 zinc finger CCCH-type)
- SFTPA2 (surfactant protein A2)
- AHNAK (AHNAK nucleoprotein)
- RPS4X (ribosomal protein S4 X-linked)
- PFKFB4 (6-phosphofructo-2-kinase/fructose-2,6-biphosphatase 4)
- NHS (NHS actin remodeling regulator)
- CADM1 (cell adhesion molecule 1)
- RBPJ (recombination signal binding protein for immunoglobulin kappa J region)
- P4HA2 (prolyl 4-hydroxylase subunit alpha 2)
- NCKAP5 (NCK associated protein 5)
- WDR45B (WD repeat domain 45B)
- IGF1R (insulin like growth factor 1 receptor)
- COL1A1 (collagen type I alpha 1 chain)
- HLA-C (major histocompatibility complex, class I, C)
- TPM4 (tropomyosin 4)
- IGFN1 (immunoglobulin like and fibronectin type III domain containing 1)
- HNRNPA1 (heterogeneous nuclear ribonucleoprotein A1)
- IMMP2L (inner mitochondrial membrane peptidase subunit 2)
- SPARC (secreted protein acidic and cysteine rich)
- CTSB (cathepsin B)
- NEK6 (NIMA related kinase 6)
- HLA-E (major histocompatibility complex, class I, E)
- SLC25A6 (solute carrier family 25 member 6)
- HSPD1 (heat shock protein family D (Hsp60) member 1)
- HILPDA (hypoxia inducible lipid droplet associated)
- AKT3 (AKT serine/threonine kinase 3)
- PAPPA (pappalysin 1)
- DDIT3 (DNA damage inducible transcript 3)
- CCBE1 (collagen and calcium binding EGF domains 1)
- TENM2 (teneurin transmembrane protein 2)
- HMGA2 (high mobility group AT-hook 2)
- COL6A1 (collagen type VI alpha 1 chain)
- UBE2O (ubiquitin conjugating enzyme E2 O)
- SLC38A1 (solute carrier family 38 member 1)
- LGALS3BP (galectin 3 binding protein)
- CEP250 (centrosomal protein 250)
- LOX (lysyl oxidase)
- TRAM2 (translocation associated membrane protein 2)
- INTS6 (integrator complex subunit 6)
- COL7A1 (collagen type VII alpha 1 chain)
- ENO2 (enolase 2)
- CITED2 (Cbp/p300 interacting transactivator with ED-rich tail 2)
- PRELID2 (PRELI domain containing 2)
- GRB10 (growth factor receptor bound protein 10)
- TULP4 (TUB like protein 4)
- SF3B1 (splicing factor 3b subunit 1)

Decreased expression (100):
- DCBLD2 (discoidin, CUB and LCCL domain containing 2)
- NAMPT (nicotinamide phosphoribosyltransferase)
- CD44 (CD44 molecule (IN blood group))
- GAPDH (glyceraldehyde-3-phosphate dehydrogenase)
- ELL2 (elongation factor for RNA polymerase II 2)
- MT2A (metallothionein 2A)
- FNDC3B (fibronectin type III domain containing 3B)
- NAV2 (neuron navigator 2)
- HIF1A (hypoxia inducible factor 1 subunit alpha)
- MKI67 (marker of proliferation Ki-67)
- STAT1 (signal transducer and activator of transcription 1)
- RPS2 (ribosomal protein S2)
- NPM1 (nucleophosmin 1)
- RPS6 (ribosomal protein S6)
- MSN (moesin)
- SPAG9 (sperm associated antigen 9)
- PHLDB2 (pleckstrin homology like domain family B member 2)
- ITGB1 (integrin subunit beta 1)
- TFPI (tissue factor pathway inhibitor)
- JMJD1C (jumonji domain containing 1C)
- KYNU (kynureninase)
- CENPF (centromere protein F)
- AKAP12 (A-kinase anchoring protein 12)
- TRIO (trio Rho guanine nucleotide exchange factor)
- TOP2A (DNA topoisomerase II alpha)
- CTNNB1 (catenin beta 1)
- ANLN (anillin, actin binding protein)
- NR3C1 (nuclear receptor subfamily 3 group C member 1)
- CDCP1 (CUB domain containing protein 1)
- STC1 (stanniocalcin 1)
- SYAP1 (synapse associated protein 1)
- ATP2B1 (ATPase plasma membrane Ca2+ transporting 1)
- HLA-B (major histocompatibility complex, class I, B)
- CALM2 (calmodulin 2)
- RPL36A (ribosomal protein L36a)
- OSMR (oncostatin M receptor)
- CLTC (clathrin heavy chain)
- RPS8 (ribosomal protein S8)
- IL1RAPL1 (interleukin 1 receptor accessory protein like 1)
- RPS12 (ribosomal protein S12)
- BIRC2 (baculoviral IAP repeat containing 2)
- BCAR3 (BCAR3 adaptor protein, NSP family member)
- LAMP2 (lysosome associated membrane protein 2)
- ANKRD12 (ankyrin repeat domain 12)
- SETD5 (SET domain containing 5)
- GOLGA4 (golgin A4)
- RTN4 (reticulon 4)
- HIVEP2 (HIVEP zinc finger 2)
- SBF2 (SET binding factor 2)
- TENT5A (terminal nucleotidyltransferase 5A)
- CALD1 (caldesmon 1)
- FNIP1 (folliculin interacting protein 1)
- PTPN1 (protein tyrosine phosphatase non-receptor type 1)
- RPL9 (ribosomal protein L9)
- CKAP5 (cytoskeleton associated protein 5)
- PNISR (PNN interacting serine and arginine rich protein)
- PTPN12 (protein tyrosine phosphatase non-receptor type 12)
- BCLAF1 (BCL2 associated transcription factor 1)
- B4GALT5 (beta-1,4-galactosyltransferase 5)
- TNIP1 (TNFAIP3 interacting protein 1)
- PHIP (PHIP subunit of CUL4-Ring ligase complex)
- RPL32 (ribosomal protein L32)
- PLPP3 (phospholipid phosphatase 3)
- DUSP5 (dual specificity phosphatase 5)
- GALNT2 (polypeptide N-acetylgalactosaminyltransferase 2)
- FRMD5 (FERM domain containing 5)
- ARID5B (AT-rich interaction domain 5B)
- TRAF3IP2 (TRAF3 interacting protein 2)
- CHD1 (chromodomain helicase DNA binding protein 1)
- IL6ST (interleukin 6 cytokine family signal transducer)
- ASPM (assembly factor for spindle microtubules)
- RPS24 (ribosomal protein S24)
- IGFBP7 (insulin like growth factor binding protein 7)
- USP47 (ubiquitin specific peptidase 47)
- NEK7 (NIMA related kinase 7)
- CREB1 (cAMP responsive element binding protein 1)
- PTMA (prothymosin alpha)
- POLR2A (RNA polymerase II subunit A)
- BOD1L1 (biorientation of chromosomes in cell division 1 like 1)
- PTBP2 (polypyrimidine tract binding protein 2)
- NT5E (5'-nucleotidase ecto)
- CASP4 (caspase 4)
- STAT3 (signal transducer and activator of transcription 3)
- FAM3C (FAM3 metabolism regulating signaling molecule C)
- RBM39 (RNA binding motif protein 39)
- NF1 (neurofibromin 1)
- SMURF2 (SMAD specific E3 ubiquitin protein ligase 2)
- USP9X (ubiquitin specific peptidase 9 X-linked)
- GBE1 (1,4-alpha-glucan branching enzyme 1)
- STK17A (serine/threonine kinase 17a)
- EIF4G2 (eukaryotic translation initiation factor 4 gamma 2)
- RPS23 (ribosomal protein S23)
- RPLP2 (ribosomal protein lateral stalk subunit P2)
- HERC4 (HECT and RLD domain containing E3 ubiquitin protein ligase 4)
- SCFD1 (sec1 family domain containing 1)
- CUL3 (cullin 3)
- PRR11 (proline rich 11)
- RB1CC1 (RB1 inducible coiled-coil 1)
- KIF4A (kinesin family member 4A)
- RHOBTB3 (Rho related BTB domain containing 3)
